Organism: Homo sapiens
Source: Harmonizome dataset Tahoe Therapeutics Tahoe 100M Perturbation Atlas
Set type: drug perturbation
Association: gene-drug perturbation associations by differential expression of gene following drug perturbation
Measurement: gene expression by RNA-seq

Increased expression (100):
LOC112694756, TMSB4X, SCD, VIM, RPL4, HSP90AB1, FTH1, TP63, SLC38A2, SEMA3A, EEF2, TMSB10, YBX1, EGR1, IL1RAPL1, ANXA1, RPL3, PDE10A, MYC, RPL18, SERPINA3, DNAJC5, HNRNPA1, EFNA5, SOD2,
HMGCR, TSC22D1, ZDHHC14, LPIN1, DKC1, WARS1, UAP1, RGS4, PPP1R15A, FDPS, MSMO1, HSPA8, RPL13A, LRRC49, CYP51A1, RASSF8, DUSP12, PATL1, HDLBP, INSIG1, DPH6, SSRP1, JUN, GARS1, CTSC,
TNFRSF10B, PCF11, FDFT1, FLNA, AHNAK2, RPN1, EEF1G, LOC102724023, PLK2, EIF3D, HMGCS1, RPL35A, EEF1A2, TOMM20, EIF4A1, SUPT5H, DNTTIP2, PTMS, GPX4, SLC38A1, IDI1, TSC22D2, RGS5, ZNF121, GADD45A,
GDI2, RPS9, JUND, KRT18, PRRC2A, HDGF, CRY1, FASN, CUBN, ASNS, POLR3D, XBP1, RPS3, TUBB, HMGB2, ACSS2, CSMD3, LBR, CADM2, NRDC, AARS1, NACA, DHCR7, FOS, SLC3A2

Decreased expression (100):
- GAPDH (glyceraldehyde-3-phosphate dehydrogenase)
- MT2A (metallothionein 2A)
- HSP90B1 (heat shock protein 90 beta family member 1)
- GPRC5A (G protein-coupled receptor class C group 5 member A)
- FMNL2 (formin like 2)
- ERRFI1 (ERBB receptor feedback inhibitor 1)
- NFAT5 (nuclear factor of activated T cells 5)
- KMT2E (lysine methyltransferase 2E (inactive))
- TXNIP (thioredoxin interacting protein)
- IGF2BP3 (insulin like growth factor 2 mRNA binding protein 3)
- MT1E (metallothionein 1E)
- WSB1 (WD repeat and SOCS box containing 1)
- ZMYND8 (zinc finger MYND-type containing 8)
- CAPRIN2 (caprin family member 2)
- RERE (arginine-glutamic acid dipeptide repeats)
- SPAG9 (sperm associated antigen 9)
- GBE1 (1,4-alpha-glucan branching enzyme 1)
- USP34 (ubiquitin specific peptidase 34)
- DST (dystonin)
- LOXL2 (lysyl oxidase like 2)
- SRPK2 (SRSF protein kinase 2)
- EIF2AK2 (eukaryotic translation initiation factor 2 alpha kinase 2)
- SNX14 (sorting nexin 14)
- ERO1A (endoplasmic reticulum oxidoreductase 1 alpha)
- HNRNPA2B1 (heterogeneous nuclear ribonucleoprotein A2/B1)
- PTPN12 (protein tyrosine phosphatase non-receptor type 12)
- XPO1 (exportin 1)
- BIRC6 (baculoviral IAP repeat containing 6)
- BCAR3 (BCAR3 adaptor protein, NSP family member)
- PSD3 (pleckstrin and Sec7 domain containing 3)
- MACF1 (microtubule actin crosslinking factor 1)
- STAT1 (signal transducer and activator of transcription 1)
- BRWD1 (bromodomain and WD repeat domain containing 1)
- KMT2C (lysine methyltransferase 2C)
- GNGT1 (G protein subunit gamma transducin 1)
- AP3B1 (adaptor related protein complex 3 subunit beta 1)
- ERC1 (ELKS/RAB6-interacting/CAST family member 1)
- NUCKS1 (nuclear casein kinase and cyclin dependent kinase substrate 1)
- ARID4B (AT-rich interaction domain 4B)
- SLCO1B3 (solute carrier organic anion transporter family member 1B3)
- AGAP1 (ArfGAP with GTPase domain, ankyrin repeat and PH domain 1)
- ZNF292 (zinc finger protein 292)
- GCLM (glutamate-cysteine ligase modifier subunit)
- PTK2 (protein tyrosine kinase 2)
- MLLT10 (MLLT10 histone lysine methyltransferase DOT1L cofactor)
- ERBIN (erbb2 interacting protein)
- GLG1 (golgi glycoprotein 1)
- AKAP9 (A-kinase anchoring protein 9)
- ASAP1 (ArfGAP with SH3 domain, ankyrin repeat and PH domain 1)
- SMYD3 (SET and MYND domain containing 3)
- ARHGAP5 (Rho GTPase activating protein 5)
- SERPINE1 (serpin family E member 1)
- TM4SF1 (transmembrane 4 L six family member 1)
- GOLGA4 (golgin A4)
- NCOR1 (nuclear receptor corepressor 1)
- RPS2 (ribosomal protein S2)
- EZR (ezrin)
- NF1 (neurofibromin 1)
- ESYT2 (extended synaptotagmin 2)
- RCOR1 (REST corepressor 1)
- ITGB1 (integrin subunit beta 1)
- RAD51B (RAD51 paralog B)
- TAF15 (TATA-box binding protein associated factor 15)
- KTN1 (kinectin 1)
- SMARCC1 (SWI/SNF related BAF chromatin remodeling complex subunit C1)
- P4HA1 (prolyl 4-hydroxylase subunit alpha 1)
- KDM2A (lysine demethylase 2A)
- ANKRD12 (ankyrin repeat domain 12)
- RBM39 (RNA binding motif protein 39)
- SMURF2 (SMAD specific E3 ubiquitin protein ligase 2)
- SRGAP1 (SLIT-ROBO Rho GTPase activating protein 1)
- CCDC88A (coiled-coil and HOOK domain protein 88A)
- HIVEP3 (HIVEP zinc finger 3)
- JMJD1C (jumonji domain containing 1C)
- AFF4 (ALF transcription elongation factor 4)
- BCKDHB (branched chain keto acid dehydrogenase E1 subunit beta)
- FBXO11 (F-box protein 11)
- TANC2 (tetratricopeptide repeat, ankyrin repeat and coiled-coil containing 2)
- COG5 (component of oligomeric golgi complex 5)
- NUFIP2 (nuclear FMR1 interacting protein 2)
- WNK1 (WNK lysine deficient protein kinase 1)
- MARK3 (microtubule affinity regulating kinase 3)
- OGA (O-GlcNAcase)
- TTC3 (tetratricopeptide repeat domain 3)
- SSH2 (slingshot protein phosphatase 2)
- MED13 (mediator complex subunit 13)
- ATXN2 (ataxin 2)
- DPYD (dihydropyrimidine dehydrogenase)
- CANX (calnexin)
- PRKRIP1 (PRKR interacting protein 1)
- TRIO (trio Rho guanine nucleotide exchange factor)
- KIF1B (kinesin family member 1B)
- PIK3C2A (phosphatidylinositol-4-phosphate 3-kinase catalytic subunit type 2 alpha)
- SLC20A1 (solute carrier family 20 member 1)
- CSNK1A1 (casein kinase 1 alpha 1)
- PCM1 (pericentriolar material 1)
- PHIP (PHIP subunit of CUL4-Ring ligase complex)
- THOC2 (THO complex subunit 2)
- NIPBL (NIPBL cohesin loading factor)
- ANGPTL4 (angiopoietin like 4)

Gene list: Vortioxetine_MIA PaCa-2
Vortioxetine perturbation in MIA PaCa-2 cell line (Tahoe Therapeutics)
